# SHBG

Organism: Homo sapiens
Source: Harmonizome dataset LINCS L1000 CMAP CRISPR Knockout Consensus Signatures
Set type: gene perturbation
Association: gene-gene associations by differential expression of gene A following perturbation of gene B
Measurement: gene expression by L1000 assay

sex hormone-binding globulin. This gene encodes a steroid binding protein that was first described as a plasma protein secreted by the liver but is now thought to participate in the regulation of steroid responses. The encoded protein transports androgens and estrogens in the blood, binding each steroid molecule as a dimer formed from identical or nearly identical monomers. Polymorphisms in this gene have been associated with polycystic ovary syndrome and type 2 diabetes mellitus. Alternative splicing results in multiple transcript variants. [provided by RefSeq, Jan 2014] (NCBI Entrez Gene Database, 6462)

Increased expression (250):
NFKBIE, NFATC3, YBX3, S100A9, DNAJB6, RPS4Y1, S100A8, NUSAP1, PDZK1IP1, CDK5R1, CASP10, IER5, ITGA6, IFI44L, KLK10, MYO1B, GUCY1A1, SERPINB4, LCN2, FGFBP1, AQP3, GALNT3, CDC42EP3, TGM2, IFIH1,
CEACAM1, IL13RA2, KRT6A, CRABP2, S100A2, GLUL, SERPINB5, KRT6B, GABRP, SGPP1, GDE1, RHOB, MMP12, CCP110, USP18, ZMYM2, ABCB4, PALLD, RAB38, KDM5D, DSG3, F12, FABP7, GSTA4, TMEM176B,
ARPP19, PNISR, CCN2, SERPINB3, FZD6, CD14, PI3, KHDRBS3, PELI1, KRT14, UBXN7, SCD, EMP1, TNFRSF21, ELL2, LY6D, KLK11, NR2F2, KLF6, EDNRB, SPATS2L, KDM5A, SPRR1B, ADAM10, ISG20,
ARAP2, ATP6V1C1, SERTAD2, APOD, KRT5, MEX3C, MCL1, CH25H, CD59, CXCL13, RHOH, MCOLN1, NIPBL, SLC1A3, BAALC, ESRP1, PBX3, MKNK1, TBXA2R, TRH, GADD45G, GYPC, IFIT3, WNK1, CDA,
KLK13, TNIP1, SMAD7, HSD17B6, IFI44, FXYD6, DDX3Y, GPRC5A, CTSK, FIS1, DUSP5, ENC1, INHBA, LPIN1, KLF9, CD34, TAOK3, LMAN1, B4GALT6, LAMC2, HPGD, TPGS2, RNASE1, AOC1, ITGB4,
PLAU, TYMP, P2RX5, EYA1, RIOK3, RNF19B, RSAD2, ANKS1B, CCL4, CLIP1, MALL, S100A7, SIAH2, GPM6B, PPL, AEBP1, ZEB2, CLEC2B, ANXA2P2, KLK12, AZIN1, TRIM29, H2BC5, IL1RN, CCNG2,
DDR2, CD84, MREG, SPRY4, KRT16, MIA, IFIT1, RNF130, KPNA2, FAF2, TNFSF10, CD99, SAV1, CHP1, LITAF, AMACR, ABCB1, CRYAB, PHLDA2, PLXND1, CLTB, ZNF589, MARCHF6, MINDY1, LAMP3,
ST3GAL5, KDM5B, NCK1, SPINK5, HBP1, KIFAP3, IL32, DLST, RRAGD, KRT1, EGR1, ABHD2, ZFAND5, ATAD2, MED13, USP32P2, S100A14, BBOX1, TMEM140, ZNF271P, HP, RIGI, ZKSCAN1, AQP9, DEPP1,
CD8A, GPR87, ACTN4, OTUB2, GASK1B, SPRR1A, MCTP2, YIPF3, CANT1, PODXL, ABHD17B, KLF13, CD209, HSP90AB1, SPON1, LTF, HTR2B, ARID5B, CDK8, NEAT1, UBE3B, CRIP2, PGGHG, CLDND1, RGCC,
CARMIL1, DCTN4, IRS2, FMO3, TXN, ASXL2, PLPP3, SLC7A7, DENND1B, RHOBTB3, PERP, ATP6V1B2, DCUN1D4, ENO2, MLXIP, PLEK2, FPR3, ACP5, RBBP6, SPON2, HSPA4L, CES1, NR1H2, SETD5, MMP10

Decreased expression (250):
ADI1, DLK1, GNG11, GOLGA8A, PCNA, LRRC17, ARNT2, ABCC4, CHMP4A, SCGB2A1, AMIGO2, LYZ, NID2, DHDDS, LOXL2, SCGB2A2, SEMA3C, NTS, SPARC, NEFH, TFPI2, SCG5, DHRS2, GSTM3, EIF5A,
LUM, MB, PCCA, MT1M, PRKAR2B, XPNPEP1, MEF2C, MGAM, CXCL12, RTN2, FKBP4, CPS1, CADM1, COL1A2, ALCAM, EEF1E1, ADD3, CFD, CLC, IL1R1, WNT5A, BCAT1, XIC, CX3CR1, TXNDC9,
CRISP3, IGFBP5, FBXO21, PCLO, BID, STK39, CLU, GINS1, SRGN, BEX1, LIMCH1, SLC24A3, VCAM1, COL6A3, COL3A1, DMAC2L, RASSF2, LIN28A, SMYD3, TMPRSS4, SEMA5A, DNAJA3, GALNT10, ALDH2, NXT1,
CIRBP, SPARCL1, POGLUT2, SDC4, CRISPLD2, MDK, ZNF395, STC2, EGFL6, FCGBP, SLC2A10, FST, FGFR2, KRT7, PLAAT4, OLFML3, COCH, LGALS3, CA12, GUCY2C, ITGB3BP, SCGB1D2, CEMIP, TOMM34, BDNF,
FTH1, HNRNPL, HS2ST1, SLC38A1, HNRNPH3, SNHG32, TFF1, DDX42, ACAT2, PDLIM5, DKK3, ANKRD27, THBS4, GABRE, PDGFRL, TPM2, GCAT, HDDC2, ANO10, KCNE4, P3H4, CDH6, UCP2, GPC3, PPP3CA,
RRBP1, PANK2, POLR2I, NANOG, BRCA1, IARS2, HCRT, MBNL1, PIGK, NLGN4X, E2F8, PLA2G4A, LPAR1, CYBB, HLTF, SRPRB, DMBT1, ALOX5, SNRPG, SPINK1, ARMCX2, LYPD1, KCNS3, PSMB10, CPE,
IGFBP1, MKKS, GUSB, RPS27L, TJP3, NR2F6, C2CD5, TNFRSF25, RGS5, MEN1, NAV2, TICAM1, OXTR, WT1, DACT1, TNMD, CGA, SYNDIG1, CILP, HS3ST3A1, NDUFB2, LTBP1, NDN, CUTC, SMC1A,
SMARCD3, ARG2, PIK3CB, BET1, MIR22HG, ZCCHC24, PLCB4, COL16A1, NDUFB5, MTCL1, TTC19, ZFPM2, LSM5, AFP, SNRPB2, C14orf132, TBC1D9, ANXA4, MRPL20, RXYLT1, AKR1B1, PLLP, SCUBE2, LAMB1, SRSF6,
CBS, FKBP10, CDR1, HBZ, MAPKAPK5, PIP4K2C, TYRP1, TOR1A, SELENOW, ECHDC1, TIMP1, GPD1L, PAPSS2, NUP43, WFDC2, SNAP25, PFAS, TIMM22, EVI2A, ANAPC13, GLDC, RNASEH2A, DEFA5, COL4A5, ECM2,
PPP2R3C, TBC1D15, KRT19, MPC1, GATA2, WTAP, MAP3K7CL, C1orf54, HOOK2, TUBA1A, TMX4, ACSM3, RGS13, COL8A2, NFU1, DPYSL3, ICAM2, EPS8, TMBIM4, PPP3CB, MRC2, MRPL12, PUDP, CDKN1C, TMEM243

Link: https://ncbi.nlm.nih.gov/gene/6462
